Rolapitant
Homo sapiens, Enrichr library Proteomics Drug Atlas 2023

Set type: proteins whose abundance changes after treatment with a compound
Resource: https://www.nature.com/articles/s41587-022-01539-0

Up-regulated or higher (146):
ABHD2 ABHD3 ABHD4 ACTBL2 ADCY6 ADGRG1 ADIPOR1 ADIRF ANKRD36C APOBEC3G ARPP19 BAG3 BCL10 BCL6 BCL9 BID BIRC5 CADPS2 CBY1 CCDC102A CD58 CDC42 CDC42EP3 CDK14 CHRD
CINP CKM CMC1 COL14A1 DAP DDR1 ELF3 ELOVL6 ENSA ERH ERVK3-1 ESAM F13A1 F8 FAM114A1 FAM174A FAM241B FBXO17 FRRS1 FTL GLRX5 GTSF1 H1-0 H1-5 H3C1
HACD1 HACE1 HBA1 HECW1 HID1 HMGCR HMOX1 HNRNPU HSH2D HSPB1 IFNGR1 IGFBP6 IGFN1 IKBKG IL10RB INO80D IRAK2 IRF2 IRF9 JPT1 KIAA0825 KIAA1143 KIAA1210 KIF21B KITLG
KLK7 LPIN1 LRPAP1 LTBR MARCKS MARCKSL1 MBP MCL1 MEGF9 MKS1 MRPL50 MRPL51 MSLN NAA38 NDE1 NDRG1 NDUFAB1 NLRP1 NOTCH3 PAFAH1B2 PBXIP1 PCDH1 PDCD5 PDRG1 PET100
PIM1 PMF1 POLE4 POMP PPP1R15A PRELID3B PROS1 PSEN2 PSMC1 PTPRB RHBDF1 RNF115 RPL37 RTL6 RUSC2 SAMTOR SAYSD1 SBSN SEC11C SERPINI1 SLF2 SMO SON SPATA13 SRD5A3
SREBF1 STMN1 STMN2 TACSTD2 TFG TGFB1I1 TMEM242 TMUB1 TNFRSF10B TOMM5 TOX2 TPBG TRIM2 TRO TTC31 TVP23C UBXN1 UGCG UPF3A ZBTB6 ZNF174

Down-regulated or lower (146):
ALDH1A1, ALG10B, ALG6, ANKRD24, ANLN, AP5S1, ARHGEF26, ARID3B, ATG13, ATP6V1F, AXL, BMP8A, CCDC158, CCDC91, CCN1, CCNF, CD81, CEP72, CFAP57, CHAC1, CLNS1A, COMTD1, COPS4, CPN1, CREBZF,
CREG1, CRIM1, CSGALNACT2, CTDSPL, DCAF16, DDX46, DKK1, DLG1, DNAH6, DRC9, ENDOG, EREG, EVA1C, F3, FAR1, FHIT, GALNT14, GLI2, GNAZ, GPC1, GPC4, GPRC5B, GREB1, GSE1, HINFP,
HLA-E, IFITM3, ITGB2, KAZN, KCNK5, KDELR2, KLC1, KLHL15, LCMT2, LMLN, LYRM1, MAFF, MCOLN3, METTL22, MGST3, MTSS2, MYLK, NEK2, NFKBIE, NFYA, NIPA1, NMU, NOLC1, NOM1, NOS3,
NPHP1, NR1D2, PAH, PAQR7, PDE4A, PKMYT1, PLEKHH2, PLSCR1, POLR3H, PPIE, PPP1R11, PPP2R2D, PPTC7, PUM2, QTMAN, RAB40C, RAD51, REV3L, RND3, RNF145, RPAIN, RRAGB, SDC1, SDC4, SELENOI,
SELENOW, SEMA3C, SLC12A8, SLC25A39, SLC30A3, SLC38A1, SLC4A11, SLC4A7, SLC6A8, SNRNP35, SSNA1, STC2, SURF2, SYN1, TCOF1, TIGD5, TMEM101, TMEM14C, TMEM70, TMPO, TNFAIP1, TNFRSF21, TPM4, TRHDE, TSPAN31,
TSPAN4, TTC39A, TTYH3, UBE2S, USH2A, WNT10B, WWC2, XBP1, YAP1, YIF1B, ZBTB4, ZKSCAN2, ZNF101, ZNF16, ZNF268, ZNF275, ZNF526, ZNF646, ZNF697, ZNF91, ZSCAN25
